Experiment: EOMES KO MOUSE GSE43387 CREEDSID GENE 2147 UP
Species: Mus musculus (genes given as human orthologs)
Database: ChEA3 benchmark signatures
Content: genes that go up after a single transcription factor is knocked out, knocked down or overexpressed (GEO study)

Genes (253):
ACER3, ACKR1, ACOT9, ACVR1C, ADAM12, ADAMTS1, ADAMTSL3, ADCYAP1, ADGRV1, ADIPOQ, AFP, AHCYL2, AK4, AKAP6, AKNAD1, ALB, ALDH1A2, ALKAL1, ANGPT1, ANKRD34C, ARHGDIG, ASIC1, ATP2B3, BCAN, BHLHE22,
BICD1, CACNA1B, CACNA1C, CACNA2D1, CACNA2D3, CADM3, CALML3, CAPN11, CAPNS2, CBLN2, CCDC80, CCKAR, CCL19, CDH23, CDHR1, CFH, CHODL, CHRM3, CHRNA3, CHRNA5, CHRNA7, CHRNB4, CLU, CMBL, CNTN1,
CPNE4, CRABP1, CRABP2, CRIM1, CRIPTO, CRYM, CSMD1, CSRP1, CXXC5, DACH1, DCC, DDX3Y, DGKB, DNAJC15, DRC9, DTNA, DUSP26, DUSP4, EBF1, EBF2, EBF3, EDIL3, EFR3B, EML5, ENDOD1,
EPHA6, ESRRG, FAM114A2, FLRT3, FSTL5, FUT9, GABRA2, GABRA4, GABRB1, GADD45A, GADD45G, GALNT14, GALNT18, GALNTL6, GDPD5, GLRA2, GNG8, GPD1, GRIA4, GRIK2, GRIN2D, GSAP, GSTM2, GTF3C2, HCN1,
HDAC9, HEY2, HOXB8, HPX, HSPA4L, HTR3A, HTRA1, IFT70B, IGSF21, IGSF8, IMPACT, INKA2, INSM1, IQCJ, ISX, KCNB2, KCND2, KCNH7, KCNJ8, KCTD16, KCTD4, KDM5D, KLF7, LBR, LENG1,
LHX9, LIMA1, LMCD1, LMO2, LONRF1, LRRC38, LRRC9, LURAP1L, MAB21L1, MAML3, MAP3K13, MAP6, MAP7D2, MARCHF1, MAST1, MEG3, MET, MFAP4, MFGE8, MICAL2, MIMS2, MIR136, MIR218-1, MIR377, MIR379,
MIR381, MIR410, MIR421, MIR490, MIR495, MIR568, MMD2, MR1, MYL1, MYO6, NAP1L2, NCAM2, NEFL, NEFM, NEK11, NEK6, NHLH1, NHLH2, NKAIN2, NOL4, NPY1R, NR0B1, NR4A3, NRIP3, NRP1,
NRP2, NRXN1, NXPH4, NYAP2, OLIG3, ONECUT2, OTUD7A, PAK3, PARD3, PCDH15, PDE1A, PDE1C, PDE7B, PDZRN3, PEG10, PLK3, PLPPR1, PLXNB2, PLXNC1, PNMA8B, PON3, PRELP, PRL, PROX1, PRUNE2,
RANBP3L, RBP4, RGMB, RGS7BP, RGS8, RNASEL, ROR1, RSPO2, SCN2A, SERPINA6, SGCD, SLC1A1, SLC1A2, SLC26A7, SLC41A2, SLC4A10, SLC6A13, SLFN5, SLIT2, SNAP91, SNHG11, SNORA19, SNORD1B, SPHKAP, SPTSSB,
ST18, ST6GALNAC5, STAC2, STMN2, STXBP5L, SV2B, SYNPR, TACR3, TCFL5, TH, THRB, THSD7A, TLE1, TLL1, TNC, TTC39C, TTR, UBD, UNC5C, UNCX, UTY, VAT1, VAV2, VAV3, VCAM1,
ZBTB20, ZFPM2, ZIC1
